# 6-benzylaminopurine-3623

Organism: Homo sapiens
Source: Enrichr library Old CMAP
Set type: genes differentially expressed after treatment with a drug or compound
Resource: http://www.broadinstitute.org/cmap/

Up-regulated or higher (100):
ABHD8, ACKR2, ACTN2, ADAM12, ADCK2, AFF3, ANPEP, ATP10B, BICDL1, C11orf16, CCN3, CCR5, CD34, CD48, CD80, CPLX2, CSF1, CTSE, CXCL9, CYP2C18, CYP2C9, CYP4F12, DCN, DCSTAMP, DNAAF11,
DNPH1, EPB41L4B, EPHB2, ERCC2, FGB, FN1, FUT7, GPR137, GSTM5, GSTP1, HS3ST2, HSD11B1, HTR1B, IL12RB2, INTS15, KLHL23, KRT17, LDHB, LILRB3, LTC4S, MAFF, MAPT, MORC1, MRAS, MSMB,
MST1R, MTCL2, MTMR8, NABP1, NCF2, NEUROD2, OGFR, OR2S2, OSBPL10, P2RX2, PART1, PCDH12, PDE10A, PDGFD, PHF7, PIN1P1, PIP5K1B, PLAAT2, PTGDS, RAC2, RAD52, RNF17, RRH, RUNX1, SCN5A,
SERPINA1, SFTPB, SGCD, SH3BP2, SIGLEC7, SIGLEC8, SIRPA, SIRT5, SLC10A1, SLC2A4, SNTB1, SRGAP3, TBX5, TCL1B, TECTA, TFR2, THRA, TNFRSF11B, TNFSF18, TRH, TSBP1, TSKS, TTC39A, WNT10B, WNT16

Down-regulated or lower (100):
ACVR2B, AEN, AHNAK2, AMT, APLP1, ATP7B, BBC3, C1QTNF3, C8orf44, CAMK1, CAMK4, CBX4, CBX7, CCDC9, CD302, CDC42EP2, CDK6, CERK, CHST10, CLGN, CLUHP3, CNNM1, COPZ2, CORO2A, DEAF1,
DNM3, DOC2A, EGFL7, EHD3, EHMT1, EPHA2, EPN1, EVPL, F3, FAM86C1P, FBXO2, FBXO31, GAMT, GNG7, GPR27, GRTP1, GSTCD, GSTT1, GUSBP3, H4C6, HERC3, HOXA4, HOXC8, HTR1E, HTT,
HYI, IL12RB1, IRF6, KBTBD11, KCNN2, KCTD17, KLC2, KLF7, KLRG1, LIN7B, LOXL3, MAST3, MICAL1, MPP2, MTCL1, NABP2, NME5, NRGN, OGFRL1, OR7E156P, PDK1, PLEKHA6, PLEKHO2, POLR1HASP, PYCR3,
RAB11B, RNF208, RPH3A, RPL13P5, SALL2, SCAI, SLC25A23, SLC27A6, SLC2A6, SLC36A1, SLC38A12, SLC44A1, SLC46A3, STAG3L4, STK25, STX1A, THNSL1, TMEM209, TNFSF9, TRIM21, VPS9D1, ZDHHC14, ZNF551, ZNF721, ZNF787
